CPC006 HCC515 24H-mk-2206-10.0
Homo sapiens, Enrichr library LINCS L1000 Chem Pert

Set type: genes differentially expressed after treatment with a drug or compound
Resource: https://clue.io/

Up-regulated or higher (21):
ABI2, ACOX1, AK2, ALDOA, APOOL, ATXN2L, BATF, CBFA2T2, CD163, CGREF1, CHRDL1, CLEC4A, CLN5, CYP1A2, DENR, GNB5, HDAC6, LGI1, MAPKBP1, NALF2, TRIM13

Down-regulated or lower (7):
AKT1, APRT, CDKN2D, CLEC4M, HNRNPL, IGFBP2, PDIA6
